# Prdm1 Inhibits Colon Organoids GSE101668 3

Organism: Homo sapiens
Source: Enrichr library RNAseq Automatic GEO Signatures Human
Set type: genes differentially expressed between conditions of a GEO RNA-seq study

Up-regulated or higher (250):
ABCA5, AC013461.1, ACOT9, ACOX1, ADAM9, ADAMTS16, ADGRE5, ADM, ADPRHL1, ADRA2C, AGPAT5, AIDA, AKAP12, ANKRD10, ANKRD13C, ANKRD33B, ANXA2, ANXA5, AP1S2, ARAP2, ARHGAP12, ARL14EPL, ARRDC3, ATG12, ATOSA,
ATP1B1, AXL, BCL9L, BIRC2, BMI1, C1GALT1, C21orf91, C6orf132, CAPN2, CAVIN1, CCDC186, CCDC50, CCDC71L, CCND2, CCSAP, CD274, CDK17, CDKN1A, CEMIP2, CHPF2, CHST15, COL13A1, COMMD3, CORO2B, CTR9,
CYP51A1, DAAM1, DAGLB, DCBLD1, DCBLD2, DDIT3, DNAJB9, DNAJC1, DNAJC3, DUSP14, DUSP5, E2F7, EDEM3, EFR3A, EHBP1, ELK3, ELOB, EMP1, ENC1, EPG5, ETS1, FAM13B, FAM171A1, FAM171B, FBXO30,
FEM1B, FER, FERMT2, FIGNL1, FLOT1, FOXD1, FOXO1, GNG12, GNS, GPAT3, GULP1, HERC4, HEXB, HKDC1, HMGA1, HNRNPA0, HYCC2, HYI, IDI1, IER3, IGF2BP2, IGF2R, IGFBP6, IL13RA1, IL6R,
IRS2, ITGA6, ITGB1, ITPRID2, KDM5B, KIAA1755, KIF5B, KLF10, KLF6, KLHL21, KLHL24, KRT80, LANCL2, LATS2, LCOR, LGALS8, LYST, MAB21L4, MAFF, MAN1A2, MAP2K3, MAPK8, MARCHF7, MCL1, MFGE8,
MGLL, MOSPD1, MSANTD3, MSRB2, MTRNR2L8, MXD1, MYCT1, NAMPT, NBR1, NDRG1, NEDD4, NEDD4L, NEK6, NETO2, NEU1, NHS, NMT2, NR2F2, NR4A1, NRDC, OPTN, OSBPL8, OXR1, PABIR2, PADI3,
PALLD, PAM, PANK3, PBX1, PCNX4, PDCD4, PHF10, PHTF2, PIK3R3, PINK1, PITPNC1, PLAGL1, PMAIP1, PMEPA1, POGLUT2, POGLUT3, POSTN, PPFIBP1, PPIC, PPME1, PPP1R15A, PROS1, PRSS23, PSMD2, PTPRF,
RAP1B, REEP3, REP15, RESF1, RHOB, RMND5A, RNF141, RNF6, RO60, RRM2, RUNX2, S100A6, SARAF, SBDS, SEC24A, SEC24D, SERINC3, SERPINB1, SERPINB9, SERPINH1, SERTAD1, SH3BP5L, SHB, SIRT1, SKIL,
SLC12A2, SLC2A3, SLC30A1, SLC35C1, SLC35D1, SLC38A7, SLC49A4, SMPD1, SMS, SNPH, SRGAP1, SSR3, STAM, STAMBPL1, STRA6, STX3, TAF13, TBX3, TENM3, TGM2, TLE1, TM4SF19, TMC6, TMEM181, TMSB10,
TNFRSF12A, TOR1AIP2, TSC22D1, TXNRD1, UAP1, UAP1L1, UBL3, UCP2, USP38, USP47, USP9X, UTRN, VPS26A, YTHDF3, YWHAG, ZBTB38, ZFP14, ZFP36L1, ZNF146, ZNF260, ZNF529, ZNF566, ZNF567, ZNF841, ZSWIM6

Down-regulated or lower (250):
CDCA8, CCN1, SDR39U1, MCM7, ZNF510, ZC4H2, RND3, HLA-B, ARID5B, MOB3B, PSAT1, SLC2A1, GLS2, PSRC1, LDLR, MET, MYL12A, TOMM7, IL15RA, HMSD, CKS1B, SYTL4, TLN1, PSMB8, IRS1,
AP1S1, TFAP2A, IVNS1ABP, PILRB, SEPTIN6, MARS1, PSME2, MALSU1, TRAP1, CRABP2, CHMP4B, PLS1, PHGDH, ARHGAP5, DCLK1, CYB561A3, LYPLAL1, ALCAM, PBK, DHRS3, MAP3K14, TNFRSF10B, DENND4C, NAV2, TLR3,
ARSJ, MCUB, BTN3A2, LIF, PPP1R26, NKX3-1, TGIF1, CSF1, MADD, RAB17, EPHB4, MOCOS, MAPRE2, TPM1, RRP15, NTHL1, MKKS, CA12, PALD1, C5orf34, MAP1B, ENO1, RAB20, LGALS3BP, PLEKHA4,
KITLG, PSMA3, RRAGA, ENO2, SLC1A3, FLII, CNKSR3, MOV10, TEAD2, SP140L, GASK1B, MECOM, PGAM1, SH3BP4, KIAA0586, MMADHC, OCIAD2, MED15, RUVBL1, SLC39A1, PRMT1, ALPK1, OMA1, ASNS, CIT,
CIB1, CDC14B, SGK3, TAF8, AP2B1, HOXA10, NR2F1, MAP3K5, ENTREP3, IFT22, TKFC, GSDMD, AKR1A1, NNMT, RUVBL2, SATB1, IFT172, AXIN2, PARD3, APOL2, ZBTB7B, ESPL1, ERAP2, KIAA1217, JMJD8,
PHC1, FDXR, PDGFA, MTMR4, CBX7, IGF2BP3, RRS1, KBTBD6, DLG3, PDE7B, OGFRL1, DENND5A, PAWR, PABPC1, NUP88, NUDT9, MYO19, H1-0, CADM1, CALD1, SMPDL3B, EZR, ZSCAN31, FASTKD4, CCDC51,
APBB2, TYMS, ARHGAP29, SPRY2, GCA, JTB, RBCK1, MYBL1, GAPDH, COPE, NXN, HOXB6, HAUS4, LRP5, NFIX, LONP1, CAMK2D, ERBB2, C1QBP, ETV4, ZSCAN30, RHOC, PKP2, TMEM63A, PIM1,
IFIT1, SMPD4, ZNF271P, PALM3, TMEM165, TRIM69, RTN4, ACOT13, ZNFX1, FHOD1, PHB1, SART3, GLT8D1, ETV1, TUBB, DNASE2, ID3, SOX4, CAD, ZNF395, CASZ1, ZDHHC2, DENND4B, SCML1, PEX2,
PKM, BTN3A1, CREB3, SIPA1L1, RPUSD3, BCL2L1, CUEDC1, TAPBP, HSD17B11, LYPD6, USP19, ZNF124, CTDSPL, PAQR5, PTCH1, ADAMTSL1, ABCC9, SMAD3, SNX7, LIMK1, TRIM5, ARG2, CYFIP2, DCAF6, WRAP73,
GLB1L2, ADHFE1, NELFB, ZNF397, HEG1, DDB2, ZNF702P, FOXP1, TAP1, ECSIT, B2M, RNF168, TNFRSF21, ARL6IP5, ITSN1, RPAIN, ECH1, SLC7A11, MTAP, ANKRD42, IFFO2, E2F2, REXO2, ELL3, EIF2AK1

Study: GSE101668
